Gene set: CPC001 HCC515 24H-rimcazole dihydrochloride-10.0
Species: Homo sapiens
Database: Enrichr library LINCS L1000 Chem Pert
Set type: genes differentially expressed after treatment with a drug or compound
Resource: https://clue.io/

Up-regulated or higher (82):
- ABI2 (abl interactor 2)
- ABL1 (ABL proto-oncogene 1, non-receptor tyrosine kinase)
- AK2 (adenylate kinase 2)
- ALDOA (aldolase, fructose-bisphosphate A)
- AMOT (angiomotin)
- ARHGAP28 (Rho GTPase activating protein 28)
- ARID4B (AT-rich interaction domain 4B)
- ASCL1 (achaete-scute family bHLH transcription factor 1)
- BATF (basic leucine zipper ATF-like transcription factor)
- C2orf68 (chromosome 2 open reading frame 68)
- C6orf47 (chromosome 6 open reading frame 47)
- CA12 (carbonic anhydrase 12)
- CACNA1D (calcium voltage-gated channel subunit alpha1 D)
- CAPN7 (calpain 7)
- CASQ2 (calsequestrin 2)
- CBFA2T2 (CBFA2/RUNX1 partner transcriptional co-repressor 2)
- CBLL1 (Cbl proto-oncogene like 1)
- CCL17 (C-C motif chemokine ligand 17)
- CCL8 (C-C motif chemokine ligand 8)
- CDH3 (cadherin 3)
- CDK2 (cyclin dependent kinase 2)
- CDK2AP1 (cyclin dependent kinase 2 associated protein 1)
- CFAP45 (cilia and flagella associated protein 45)
- CHRDL1 (chordin like 1)
- CIAPIN1 (cytokine induced apoptosis inhibitor 1)
- CLASP2 (cytoplasmic linker associated protein 2)
- CLCN7 (Cl-/H+ antiporter 7)
- CLCNKB (chloride voltage-gated channel Kb)
- CLEC1B (C-type lectin domain family 1 member B)
- CLIP1 (CAP-Gly domain containing linker protein 1)
- CLN5 (CLN5 lysosomal BMP synthase)
- CLPX (caseinolytic mitochondrial matrix peptidase chaperone subunit X)
- COPS7B (COP9 signalosome subunit 7B)
- COPS8 (COP9 signalosome subunit 8)
- CR2 (complement C3d receptor 2)
- CRISP1 (cysteine rich secretory protein 1)
- DLGAP1 (DLG associated protein 1)
- DLGAP4 (DLG associated protein 4)
- DPYSL4 (dihydropyrimidinase like 4)
- DSG2 (desmoglein 2)
- DTL (denticleless E3 ubiquitin protein ligase adapter)
- DTX2 (deltex E3 ubiquitin ligase 2)
- EHD2 (EH domain containing 2)
- ELP4 (elongator acetyltransferase complex subunit 4)
- EP400 (E1A binding protein p400)
- EXT1 (exostosin glycosyltransferase 1)
- FBXO24 (F-box protein 24)
- FOXM1 (forkhead box M1)
- FRS2 (fibroblast growth factor receptor substrate 2)
- GABBR2 (gamma-aminobutyric acid type B receptor subunit 2)
- GHR (growth hormone receptor)
- GJD2 (gap junction protein delta 2)
- GMNN (geminin DNA replication inhibitor)
- GNB5 (G protein subunit beta 5)
- GNG5 (G protein subunit gamma 5)
- GRM4 (glutamate metabotropic receptor 4)
- H2BC8 (H2B clustered histone 8)
- HUS1 (HUS1 checkpoint clamp component)
- IGF1R (insulin like growth factor 1 receptor)
- IL16 (interleukin 16)
- INTS9 (integrator complex subunit 9)
- KLHL27 (kelch like family member 27)
- LRPAP1 (LDL receptor related protein associated protein 1)
- MLEC (malectin)
- NAXD (NAD(P)HX dehydratase)
- NCR1 (natural cytotoxicity triggering receptor 1)
- NOTCH1 (notch receptor 1)
- ORC1 (origin recognition complex subunit 1)
- PIGF (phosphatidylinositol glycan anchor biosynthesis class F)
- POLD4 (DNA polymerase delta 4, accessory subunit)
- POLR2I (RNA polymerase II subunit I)
- RNH1 (ribonuclease/angiogenin inhibitor 1)
- SPP1 (secreted phosphoprotein 1)
- STK10 (serine/threonine kinase 10)
- TALDO1 (transaldolase 1)
- TANC2 (tetratricopeptide repeat, ankyrin repeat and coiled-coil containing 2)
- TAPBPL (TAP binding protein like)
- TAX1BP1 (Tax1 binding protein 1)
- TCP11L1 (t-complex 11 like 1)
- TM4SF1 (transmembrane 4 L six family member 1)
- TRBV10-2 (T cell receptor beta variable 10-2)
- TRIM13 (tripartite motif containing 13)

Down-regulated or lower (77):
ACO2, ACSBG1, ACTB, AKT1, AMH, APPBP2, AQP1, AQP8, ARMC8, ASB1, ATP5MJ, ATP6V0A1, B4GALT7, BABAM2, BTN3A1, CACNA1I, CALM1, CALU, CCDC33, CCDC40, CCND2, CCNF, CD47, CD84, CEP85,
CES3, CLDN7, COBLL1, COL4A6, CYP2D6, DCP1A, DCPS, DEGS1, DNAJC4, DPT, DUSP3, ECPAS, EGFR, EHD1, FAM215A, GABRR2, GK, GPATCH3, GRK3, H2AC8, HHEX, HLA-DRA, HROB, IMPG1, ITGB5,
KDELR2, NENF, NRIP1, OXCT1, PLXDC1, PLXNA1, PODXL, POLR3F, PSME2, QTMAN, RIMS2, RNMT, RPL31, RPN1, SGCB, SIKE1, SLC22A1, SLC22A5, SLC30A10, SLC38A7, SPINK2, SQLE, SRC, SRGN, STAT5B,
TFDP1, UBE2J1
